Organism: Homo sapiens
Source: Harmonizome dataset Carcinogenome Chemical Perturbation Carcinogenicity Signatures
Set type: small molecule perturbation
Association: gene-small molecule perturbation associations by differential expression of gene following small molecule perturbation
Measurement: gene expression by L1000 assay

Increased expression (17):
- CCDC92 (coiled-coil domain containing 92)
- SLC37A4 (solute carrier family 37 member 4)
- ADO (2-aminoethanethiol dioxygenase)
- TLCD3A (TLC domain containing 3A)
- POLE2 (DNA polymerase epsilon 2, accessory subunit)
- IGHMBP2 (immunoglobulin mu DNA binding protein 2)
- GNA15 (G protein subunit alpha 15)
- VPS28 (VPS28 subunit of ESCRT-I)
- GPATCH8 (G-patch domain containing 8)
- HBA1 (hemoglobin subunit alpha 1)
- TRAPPC4 (trafficking protein particle complex subunit 4)
- CHN1 (chimerin 1)
- LYN (LYN proto-oncogene, Src family tyrosine kinase)
- MELK (maternal embryonic leucine zipper kinase)
- NRBF2 (nuclear receptor binding factor 2)
- EVL (Enah/Vasp-like)
- ALG9 (ALG9 alpha-1,2-mannosyltransferase)

Decreased expression (10):
- CHMP4B (charged multivesicular body protein 4B)
- GDF15 (growth differentiation factor 15)
- HMG20B (high mobility group 20B)
- CYCS (cytochrome c, somatic)
- ADI1 (acireductone dioxygenase 1)
- GALE (UDP-galactose-4-epimerase)
- TICAM1 (TIR domain containing adaptor molecule 1)
- CIAPIN1 (cytokine induced apoptosis inhibitor 1)
- DERA (deoxyribose-phosphate aldolase)
- IL4R (interleukin 4 receptor)

Gene list: CRCGN017_MCF10A.TP53.M_24H:N12
griseofulvin 11.17 um perturbation at 24 h in MCF10A.TP53.M (Carcinogenome)
